Organism: Homo sapiens
Source: Harmonizome dataset LINCS L1000 CMAP Signatures of Differentially Expressed Genes for Small Molecules
Set type: small molecule perturbation
Association: gene-small molecule associations by differential expression of gene following small molecule perturbation
Measurement: gene expression by L1000 assay

Increased expression (3):
- CYBA (cytochrome b-245 alpha chain)
- CDKN2A (cyclin dependent kinase inhibitor 2A)
- GADD45B (growth arrest and DNA damage inducible beta)

Decreased expression (4):
RGS5, AGR2, SERPINB2, 1060P11.3

Gene set: BRD-K51544265_cabozantinib_A549_24_h_3.33_um
